Organism: Homo sapiens
Source: CM4AI KOLF21J CRISPRi Gene Perturbation Atlas, Harmonizome

Up-regulated genes (226):
ACE2 ACVRL1 ADAM2 ADAM8 ADCY10 ADGRG7 ADTRP AFM AKR1B15 AKR1C2 ALLC ANGPTL6 ANKRD33 ANKRD34A APOBEC3A AQP1 ARHGDIB ASCL1 AXDND1 BSND C11orf86 C19orf67 C1orf162 C1orf94 C1QTNF9B
C5AR2 C8orf48 CA6 CACNG3 CALCA CARMIL2 CCDC121 CCDC158 CCDC17 CCDC9B CCL5 CD177 CD300LF CDC42EP3 CELF5 CEP192 CGB2 CHRM1 CIITA CNTN3 COL17A1 COPZ2 COQ4 CPHXL CPNE6
CRB1 CRYGA CYP8B1 CYS1 DDX50 DHX16 DNAAF6 DNMT3L DPEP2 ELAVL4 EVPLL FAM151A FAM153A FAM177B FANCL FNDC8 FOXB2 FOXI2 FSHR FYRD1 GABRA4 GBP3 GDF9 GFY GLDN
GLUD2 GOLGA8O GPAT2 GRIN1 HAS1 HBB HERPUD2 HK3 HNF1A HNF1B IGFBP2 IHH IL5RA IL7R ISL2 ITGAE ITGAM ITGB2 IZUMO4 JAKMIP1 JAML KCNA2 KCNH4 KCNN4 KHDRBS1
KIAA1614 KLHL41 KRT20 LCN1 LEUTX LGSN LRRC24 LRRC72 LRTM3 LST1 LTV1 LYL1 LZTS2 MAGEA3 MAP3K19 MLANA MMADHC MRPL9 MS4A15 MS4A4A MUC5B MYPN NALCN NECAB3 NLRP9
NPM1 NTRK1 OR11A1 OR14A2 OR2A25 OR2F1 OR8D4 OSM OXGR1 PARP16 PARP3 PAX8 PCDHGA3 PCDHGB2 PDCD1LG2 PHF11 PIK3IP1 PLA2G12B PLA2G2A PLA2G5 POFUT2 POGK POU4F1 PPDPFL PPP1R14D
PPP1R3F PRR29 PRSS54 PSTK PTCRA PUS3 PXT1 RAI14 REV3L RGS9BP RHAG RHEB RNF14 RNF170 RSPO1 RTBDN RTN4RL1 S100G SECTM1 SERPINA11 SERPINB11 SH3TC1 SHISA8 SIGLEC11 SIM2
SIRT6 SLC11A1 SLC17A8 SLC22A8 SLC35C1 SLC36A3 SLC6A12 SLC6A13 SMC1B SMPD3 SPACA4 SPAG7 SPAG8 SPMAP2 SRP9 SYT10 TAS1R1 TBC1D10C TBC1D3B TBC1D3I TCP11 TDRD6 TEX12 TFF2 THAP6
TMEM131L TMEM175 TMIGD3 TMPRSS12 TMPRSS4 TOMM5 TOMT TRAK2 TRIM60 TRNT1 TUBB8 USP39 VPS45 VSIG8 VTA1 VTCN1 WFIKKN2 WNT4 YBX1 ZNF253 ZNF331 ZNF354C ZNF425 ZNF492 ZNF593OS
ZNF831

Silenced gene: ZNF239
